Organism: Homo sapiens
Source: Enrichr library LINCS L1000 Chem Pert
Set type: genes differentially expressed after treatment with a drug or compound
Resource: https://clue.io/

Up-regulated or higher (54):
- APEH (acylaminoacyl-peptide hydrolase)
- CCDC59 (coiled-coil domain containing 59)
- AKAP9 (A-kinase anchoring protein 9)
- ITGA10 (integrin subunit alpha 10)
- EPB41L1 (erythrocyte membrane protein band 4.1 like 1)
- EDA (ectodysplasin A)
- ADRA1A (adrenoceptor alpha 1A)
- DICER1 (dicer 1, ribonuclease III)
- ESR1 (estrogen receptor 1)
- ARHGAP35 (Rho GTPase activating protein 35)
- JPT2 (Jupiter microtubule associated homolog 2)
- ZNF586 (zinc finger protein 586)
- UBE3B (ubiquitin protein ligase E3B)
- FOXC2 (forkhead box C2)
- HOMER2 (homer scaffold protein 2)
- FGA (fibrinogen alpha chain)
- CLEC16A (C-type lectin domain containing 16A)
- CD80 (CD80 molecule)
- HEMK1 (HemK methyltransferase 1, mitochondrial release factors N(5)-glutamine)
- HDAC6 (histone deacetylase 6)
- CCR9 (C-C motif chemokine receptor 9)
- C1QA (complement C1q A chain)
- KIF18B (kinesin family member 18B)
- OGFOD1 (2-oxoglutarate and iron dependent oxygenase domain containing 1)
- DVL1 (dishevelled segment polarity protein 1)
- CCHCR1 (coiled-coil alpha-helical rod protein 1)
- ECD (ecdysoneless cell cycle regulator)
- NREP (neuronal regeneration related protein)
- LAP3 (leucine aminopeptidase 3)
- CA4 (carbonic anhydrase 4)
- CNTN1 (contactin 1)
- PRCP (prolylcarboxypeptidase)
- ABCA1 (ATP binding cassette subfamily A member 1)
- C11orf71 (chromosome 11 open reading frame 71)
- HSP90B1 (heat shock protein 90 beta family member 1)
- NOTCH1 (notch receptor 1)
- HNF4G (hepatocyte nuclear factor 4 gamma)
- DLD (dihydrolipoamide dehydrogenase)
- MELK (maternal embryonic leucine zipper kinase)
- AURKA (aurora kinase A)
- RITA1 (RBPJ interacting and tubulin associated 1)
- CCL25 (C-C motif chemokine ligand 25)
- AKAP8L (A-kinase anchoring protein 8 like)
- PTMA (prothymosin alpha)
- TAF4 (TATA-box binding protein associated factor 4)
- POLG2 (DNA polymerase gamma 2, accessory subunit)
- COL11A2 (collagen type XI alpha 2 chain)
- APOE (apolipoprotein E)
- BSPRY (B-box and SPRY domain containing)
- HSPH1 (heat shock protein family H (Hsp110) member 1)
- PHGDH (phosphoglycerate dehydrogenase)
- TMEM97 (transmembrane protein 97)
- ITGBL1 (integrin subunit beta like 1)
- PTK2B (protein tyrosine kinase 2 beta)

Down-regulated or lower (26):
DIAPH1, KCNK7, ODR4, CMA1, IFT122, CLEC1B, SLC25A14, ADAM28, LINC01565, HBS1L, DOK4, LHCGR, COPB2, SMNDC1, CDC42, P4HA2, BPIFA1, OXCT1, AASDHPPT, SKP1, CIB2, TP53BP1, CD163, CNOT4, ALDOA,
FKBP4

Set: CPC014 VCAP 6H-b4313-10.0
